LJP009 MCF7 24H-CGP-60474-10
Homo sapiens, Enrichr library LINCS L1000 Chem Pert

Set type: genes differentially expressed after treatment with a drug or compound
Resource: https://clue.io/

Up-regulated or higher (126):
- ACADVL (acyl-CoA dehydrogenase very long chain)
- ADH1B (alcohol dehydrogenase 1B (class I), beta polypeptide)
- AGPAT2 (1-acylglycerol-3-phosphate O-acyltransferase 2)
- ALDH1A3 (aldehyde dehydrogenase 1 family member A3)
- ALDH2 (aldehyde dehydrogenase 2 family member)
- ALDH5A1 (aldehyde dehydrogenase 5 family member A1)
- AMFR (autocrine motility factor receptor)
- ANXA11 (annexin A11)
- ARPC1B (actin related protein 2/3 complex subunit 1B)
- ATP2C1 (ATPase secretory pathway Ca2+ transporting 1)
- BBLN (bublin coiled coil protein)
- BSCL2 (BSCL2 lipid droplet biogenesis associated, seipin)
- CALD1 (caldesmon 1)
- CAV1 (caveolin 1)
- CAVIN1 (caveolae associated protein 1)
- CCN1 (cellular communication network factor 1)
- CCN2 (cellular communication network factor 2)
- CD302 (CD302 molecule)
- CD320 (CD320 molecule)
- CDH6 (cadherin 6)
- CFI (complement factor I)
- CKB (creatine kinase B)
- CLEC2B (C-type lectin domain family 2 member B)
- COL11A1 (collagen type XI alpha 1 chain)
- COL1A1 (collagen type I alpha 1 chain)
- COL5A2 (collagen type V alpha 2 chain)
- COL6A1 (collagen type VI alpha 1 chain)
- CPD (carboxypeptidase D)
- CPM (carboxypeptidase M)
- CRTAP (cartilage associated protein)
- CTSC (cathepsin C)
- CXADR (CXADR cell adhesion molecule)
- CXCL8 (C-X-C motif chemokine ligand 8)
- CXCL9 (C-X-C motif chemokine ligand 9)
- CYP2E1 (cytochrome P450 family 2 subfamily E member 1)
- DBN1 (drebrin 1)
- DNPH1 (2'-deoxynucleoside 5'-phosphate N-hydrolase 1)
- DUSP1 (dual specificity phosphatase 1)
- ECM1 (extracellular matrix protein 1)
- EIF5A (eukaryotic translation initiation factor 5A)
- EPB41L2 (erythrocyte membrane protein band 4.1 like 2)
- EPHX1 (epoxide hydrolase 1)
- FHL1 (four and a half LIM domains 1)
- FN1 (fibronectin 1)
- FOLR1 (folate receptor alpha)
- FTH1 (ferritin heavy chain 1)
- G0S2 (G0/G1 switch 2)
- GNB5 (G protein subunit beta 5)
- GOLGA8A (golgin A8 family member A)
- GOLGA8B (golgin A8 family member B)
- GPM6A (glycoprotein M6A)
- GPX1 (glutathione peroxidase 1)
- GPX3 (glutathione peroxidase 3)
- GSTP1 (glutathione S-transferase pi 1)
- HLA-DQA1 (major histocompatibility complex, class II, DQ alpha 1)
- HSD17B4 (hydroxysteroid 17-beta dehydrogenase 4)
- HSP90B1 (heat shock protein 90 beta family member 1)
- ID4 (inhibitor of DNA binding 4)
- IFITM1 (interferon induced transmembrane protein 1)
- IFITM2 (interferon induced transmembrane protein 2)
- IFITM3 (interferon induced transmembrane protein 3)
- IFT57 (intraflagellar transport 57)
- IL13RA2 (interleukin 13 receptor subunit alpha 2)
- ISYNA1 (inositol-3-phosphate synthase 1)
- ITGB5 (integrin subunit beta 5)
- KLF9 (KLF transcription factor 9)
- LAMP3 (lysosome associated membrane protein 3)
- LCN2 (lipocalin 2)
- LRBA (LPS responsive beige-like anchor protein)
- MAGEA3 (MAGE family member A3)
- MAGEA6 (MAGE family member A6)
- MAN2B1 (mannosidase alpha class 2B member 1)
- MAOA (monoamine oxidase A)
- MBNL2 (muscleblind like splicing regulator 2)
- MCL1 (MCL1 apoptosis regulator, BCL2 family member)
- MEIS2 (Meis homeobox 2)
- METRN (meteorin, glial cell differentiation regulator)
- MSN (moesin)
- MXRA5 (matrix remodeling associated 5)
- ODC1 (ornithine decarboxylase 1)
- OLFM4 (olfactomedin 4)
- OS9 (OS9 endoplasmic reticulum lectin)
- PFKM (phosphofructokinase, muscle)
- PGGHG (protein-glucosylgalactosylhydroxylysine glucosidase)
- PLS3 (plastin 3)
- PPFIBP1 (PPFIB scaffold protein 1)
- PRAME (PRAME nuclear receptor transcriptional regulator)
- PRKACB (protein kinase cAMP-activated catalytic subunit beta)
- PRKAR2B (protein kinase cAMP-dependent type II regulatory subunit beta)
- PSPH (phosphoserine phosphatase)
- PTCH1 (patched 1)
- PTGS1 (prostaglandin-endoperoxide synthase 1)
- PYCR1 (pyrroline-5-carboxylate reductase 1)
- QDPR (quinoid dihydropteridine reductase)
- RPS6KA1 (ribosomal protein S6 kinase A1)
- RUBCNL (rubicon like autophagy enhancer)
- SAT1 (spermidine/spermine N1-acetyltransferase 1)
- SEL1L3 (SEL1L family member 3)
- SELENOP (selenoprotein P)
- SEMA3A (semaphorin 3A)
- SERPINB1 (serpin family B member 1)
- SERPINE2 (serpin family E member 2)
- SERPING1 (serpin family G member 1)
- SHC1 (SHC adaptor protein 1)
- SLC5A6 (solute carrier family 5 member 6)
- SLIT2 (slit guidance ligand 2)
- SORD (sorbitol dehydrogenase)
- SPON1 (spondin 1)
- STC1 (stanniocalcin 1)
- TCF4 (transcription factor 4)
- TCTN1 (tectonic family member 1)
- TFPI2 (tissue factor pathway inhibitor 2)
- TGFA (transforming growth factor alpha)
- TGFBI (transforming growth factor beta induced)
- THY1 (Thy-1 cell surface antigen)
- TMC6 (transmembrane channel like 6)
- TMEM45A (transmembrane protein 45A)
- TNIK (TRAF2 and NCK interacting kinase)
- TPD52 (tumor protein D52)
- TSPAN4 (tetraspanin 4)
- TTC3 (tetratricopeptide repeat domain 3)
- UBE2E3 (ubiquitin conjugating enzyme E2 E3)
- WSB1 (WD repeat and SOCS box containing 1)
- XAF1 (XIAP associated factor 1)
- ZBED2 (zinc finger BED-type containing 2)
- ZMYM2 (zinc finger MYM-type containing 2)

Down-regulated or lower (134):
GPSM2, VGLL4, VEZF1, NXT1, CYP1B1, SPINK1, EPS8, CD164, AURKA, S100P, BOLA1, BAG3, PSMC6, CENPU, TIMM9, MARCKS, CRYBG1, CXCL14, RNPS1, HSPA6, IER5, POLE2, DLK1, CCNB2, LGALS3,
CSTF1, NUSAP1, PPM1D, MKI67, MGP, SOX4, POP4, MREG, BRIP1, ZIC1, SLC19A2, SERPINB5, CD24, LXN, PLK1, MMP12, HMGB2, PRP4K, BTG1, KRT19, ZMYND11, PTX3, TPD52L1, TBP, DPM1,
RPP38, PLPP3, KRT23, MELK, MYC, HSPA1A, MTERF3, PNP, IGF1R, POLG2, PFDN4, NUP62, NOL11, PCNA, EIF5, CDC20, RNMT, IVNS1ABP, ZHX2, MCM10, RAN, HSPA2, CA12, GATA3, XBP1,
H2BC8, KPNA2, PLIN2, CD58, NFKBIA, SNRPB2, NGDN, TXLNA, BAMBI, EAPP, APPBP2, SFN, ATAD2, MYBL1, ASPM, DNAJB1, TUBB2A, CDKN1B, UCK2, IMP3, CGRRF1, CDCA4, CCNA2, KRT14, TPBG,
APEX1, KRT15, NOP56, H2AX, TSKU, SMAD7, CEP76, B3GNT1, SAP30, SCRG1, CDKN3, PDCD10, TACSTD2, SLC24A3, TFF1, PCLAF, TOB1, PSMG2, GINS1, ATMIN, HSPA8, ARMCX1, PTRH2, RAE1, TSPYL5,
CDK1, CHSY1, FOXJ3, IER3, UBE2C, DKK1, IDI1, BASP1, DCPH1
